CPC014 A375 6H-s1527-10.0
Homo sapiens, Enrichr library LINCS L1000 Chem Pert

Set type: genes differentially expressed after treatment with a drug or compound
Resource: https://clue.io/

Up-regulated or higher (39):
- AAK1 (AP2 associated kinase 1)
- ADSL (adenylosuccinate lyase)
- AKAP13 (A-kinase anchoring protein 13)
- APMAP (adipocyte plasma membrane associated protein)
- APOA1 (apolipoprotein A1)
- ARIH2 (ariadne RBR E3 ubiquitin protein ligase 2)
- ARL6IP4 (ARF like GTPase 6 interacting protein 4)
- ATP1B1 (ATPase Na+/K+ transporting subunit beta 1)
- AVEN (apoptosis and caspase activation inhibitor)
- CAPN10 (calpain 10)
- CDC14A (cell division cycle 14A)
- CHD8 (chromodomain helicase DNA binding protein 8)
- COPZ2 (coat protein complex I subunit zeta 2)
- DKK3 (dickkopf Wnt signaling pathway inhibitor 3)
- DNTTIP2 (deoxynucleotidyltransferase terminal interacting protein 2)
- DTNA (dystrobrevin alpha)
- FBXO9 (F-box protein 9)
- GPR22 (G protein-coupled receptor 22)
- GRIK1 (glutamate ionotropic receptor kainate type subunit 1)
- GTF2E2 (general transcription factor IIE subunit 2)
- HAVCR1 (hepatitis A virus cellular receptor 1)
- HEMK1 (HemK methyltransferase 1, mitochondrial release factors N(5)-glutamine)
- HLA-DRA (major histocompatibility complex, class II, DR alpha)
- HOMER2 (homer scaffold protein 2)
- IL15 (interleukin 15)
- ITPR1 (inositol 1,4,5-trisphosphate receptor type 1)
- JAG2 (jagged canonical Notch ligand 2)
- JPT2 (Jupiter microtubule associated homolog 2)
- KIF5C (kinesin family member 5C)
- LEPR (leptin receptor)
- LOX (lysyl oxidase)
- NUCB1 (nucleobindin 1)
- OAT (ornithine aminotransferase)
- OGFRL1 (opioid growth factor receptor like 1)
- RELB (RELB proto-oncogene, NF-kB subunit)
- STX1A (syntaxin 1A)
- TCERG1 (transcription elongation regulator 1)
- TESK1 (testis associated actin remodelling kinase 1)
- WWC2 (WW and C2 domain containing 2)

Down-regulated or lower (48):
- ABHD5 (abhydrolase domain containing 5, lysophosphatidic acid acyltransferase)
- ABCD1 (ATP binding cassette subfamily D member 1)
- GYS1 (glycogen synthase 1)
- CREBBP (CREB binding lysine acetyltransferase)
- CGREF1 (cell growth regulator with EF-hand domain 1)
- DPYD (dihydropyrimidine dehydrogenase)
- ADGRE5 (adhesion G protein-coupled receptor E5)
- HHEX (hematopoietically expressed homeobox)
- DLK2 (delta like non-canonical Notch ligand 2)
- TCEA2 (transcription elongation factor A2)
- HDAC6 (histone deacetylase 6)
- CD33 (CD33 molecule)
- EAF2 (ELL associated factor 2)
- TNFRSF4 (TNF receptor superfamily member 4)
- EBP (EBP cholestenol delta-isomerase)
- AASS (aminoadipate-semialdehyde synthase)
- ETF1 (eukaryotic translation termination factor 1)
- CALCRL (calcitonin receptor like receptor)
- CNOT6 (CCR4-NOT transcription complex subunit 6)
- CR2 (complement C3d receptor 2)
- ATP2A3 (ATPase sarcoplasmic/endoplasmic reticulum Ca2+ transporting 3)
- DCUN1D4 (defective in cullin neddylation 1 domain containing 4)
- ENSA (endosulfine alpha)
- ADH5 (alcohol dehydrogenase 5 (class III), chi polypeptide)
- CHIC2 (cysteine rich hydrophobic domain 2)
- CACYBP (calcyclin binding protein)
- CASP1 (caspase 1)
- IFNA2 (interferon alpha 2)
- DRD1 (dopamine receptor D1)
- DLEC1 (DLEC1 cilia and flagella associated protein)
- DHRS2 (dehydrogenase/reductase 2)
- ADRB3 (adrenoceptor beta 3)
- CDH2 (cadherin 2)
- FRMPD4 (FERM and PDZ domain containing 4)
- CEACAM5 (CEA cell adhesion molecule 5)
- ALDH1A2 (aldehyde dehydrogenase 1 family member A2)
- COL8A1 (collagen type VIII alpha 1 chain)
- COL4A3 (collagen type IV alpha 3 chain)
- CRIPT (CXXC repeat containing interactor of PDZ3 domain)
- EIF4A1 (eukaryotic translation initiation factor 4A1)
- TIMM9 (translocase of inner mitochondrial membrane 9)
- ESR1 (estrogen receptor 1)
- LYRM1 (LYR motif containing 1)
- IFNA14 (interferon alpha 14)
- DENR (density regulated re-initiation and release factor)
- PLP2 (proteolipid protein 2)
- DCP1A (decapping mRNA 1A)
- CAPRIN1 (cell cycle associated protein 1)
